Gene set: Rolapitant
Species: Homo sapiens
Database: Harmonizome dataset DeepCoverMOA Drug Mechanisms of Action
Link: https://pubchem.ncbi.nlm.nih.gov/compound/10311306
Set type: drug perturbation
Association: gene-small molecule associations by differential expression of gene following small molecule perturbation
Measurement: protein expression by mass spectrometry

High expression (99):
ABHD2, SRD5A3, HMGCR, JPT1, SBSN, PSEN2, DAP, PSMC1, MEGF9, H3C1, TMUB1, SLF2, ABHD4, ADIRF, COL14A1, ADIPOR1, MCL1, ABHD3, TNFRSF10B, ANKRD36C, STMN1, IGFN1, CDC42, MARCKS, RHBDF1,
KIF21B, MARCKSL1, PPP1R15A, IRF9, PIM1, ESAM, C18orf32, SERPINI1, TOMM5, ARPP19, NAA38, APOBEC3G, PRELID3B, KIAA0825, KIAA1210, ADCY6, TVP23C, HNRNPU, TACSTD2, BCL6, ENSA, HMOX1, RPL37, SAYSD1, LPIN1,
HBA1, SREBF1, FTL, CHRD, H1-0, MRPL51, ERH, PROS1, PDRG1, F8, UGCG, RNF115, CMC1, HACD1, IGFBP6, FRRS1, HECW1, CKM, ERVK3-1, LTBR, KITLG, TPBG, FAM174A, HSH2D, RTL6,
PET100, SON, UPF3A, H1-5, NDUFAB1, SAMTOR, KIAA1143, PMF1, BIRC5, IL10RB, CDK14, NOTCH3, PCDH1, LRPAP1, NLRP1, TGFB1I1, CINP, TFG, SEC11C, UBXN1, NDE1, CBY1, BCL9, BCL10

Low expression (98):
ZKSCAN2 GREB1 ANKRD24 PLEKHH2 CREG1 KCNK5 RND3 PLSCR1 RNF145 USH2A YIF1B DKK1 ZNF697 NPHP1 CPN1 IFITM3 F3 CFAP57 DNAH6 ARHGEF26 NR1D2 TNFRSF21 SELENOI XBP1 GSE1
QTMAN SNRNP35 RPAIN SYN1 TTYH3 GPRC5B MYLK NMU KLC1 ARID3B DLG1 PPP1R11 MCOLN3 GPC4 NFKBIE CCDC158 NOS3 EVA1C DDX46 GNAZ SDC4 PAQR7 TPM4 PKMYT1 ZNF91
CCN1 SLC30A3 REV3L ZNF526 CD81 ZSCAN25 GPC1 DCAF16 PPP2R2D KAZN MAFF TSPAN31 WWC2 STC2 SLC4A11 TTC39A BMP8A ZNF268 ALG10B CREBZF TCOF1 HLA-E LYRM1 SLC6A8 MT-CO1
RAB40C TRHDE CCDC91 TMPO AXL UBE2S KDELR2 ALDH1A1 ZBTB4 HINFP TSPAN4 PUM2 WNT10B KLHL15 CEP72 FHIT NFYA CRIM1 CHAC1 AP5S1 ITGB2 LMLN CCNF
